# AC-42-SI74_0.1uM

Organism: Homo sapiens
Source: Harmonizome dataset NIBR DRUG-seq U2OS MoA Box Gene Expression Profiles
Set type: drug perturbation
Association: gene-drug perturbation associations by differential expression of gene following drug perturbation
Measurement: gene expression by RNA-seq

Dose=0.1uM, 1H-1,2,3-benzotriazol-1-yl N,N-dimethylcarbamate, Triacylglycerol Lipase (Hormone-Sensitive Lipase) Inhibitors targeting LIPC, LIPE, LIPG, LIPF (Novartis, 3250344)

Increased expression (20):
- TIMM8B (translocase of inner mitochondrial membrane 8 homolog B)
- RPL36A-HNRNPH2 (RPL36A-HNRNPH2 readthrough)
- UBB (ubiquitin B)
- VAPA (VAMP associated protein A)
- C19orf33 (chromosome 19 open reading frame 33)
- KRT18 (keratin 18)
- RPS16 (ribosomal protein S16)
- MYL6 (myosin light chain 6)
- TUBB (tubulin beta class I)
- NME1 (NME/NM23 nucleoside diphosphate kinase 1)
- CDC20 (cell division cycle 20)
- APRT (adenine phosphoribosyltransferase)
- CCT7 (chaperonin containing TCP1 subunit 7)
- KRT17 (keratin 17)
- NAA10 (N-alpha-acetyltransferase 10, NatA catalytic subunit)
- NUDC (nuclear distribution C, dynein complex regulator)
- ASL (argininosuccinate lyase)
- PLEC (plectin)
- ATP5F1E (ATP synthase F1 subunit epsilon)
- BLVRB (biliverdin reductase B)

Decreased expression (7):
CSTB, MEIS3, UAP1L1, PLEKHG4, IGSF9, FEM1B, SSBP2

Link: https://pubchem.ncbi.nlm.nih.gov/compound/3250344
